BRD-A00327403
Homo sapiens, Harmonizome dataset LINCS L1000 CMAP Chemical Perturbation Consensus Signatures

Set type: small molecule perturbation
Association: gene-small molecule associations by differential expression of gene following small molecule perturbation
Measurement: gene expression by L1000 assay

Increased expression (213):
GATD3 TADA3 ERCC1 ATG7 CAPG BANF1 ARL2 HDAC6 NQO1 OTUB1 CZIB MYO7A TRMT112 MAPKAP1 TLR5 PSMB3 RAB1B PEX19 SENP3 LSM12 DPP3 SFXN1 MPDU1 GOT2 ETFB
GGCX TAF1 NREP RITA1 MECR AQP4 ANAPC15 NDUFAF5 DCBLD2 CCRL2 TP53 GSR LRRN3 UBE2D4 HIGD2A ZXDB CHIT1 CHST7 SNORA21 STK16 LHPP ANXA6 AKIP1 SIPA1L3 VPS51
FIBP SELENOW NUDT3 SNRNP40 CALM3 MRPL11 EIF3K ARHGAP22 PSRC1 ASH1L USF2 NIPSNAP1 BRD3OS FANCA TAF10 BRMS1 RBMS3 SNX17 TIMM10 ACOX2 TNK1 DRG2 UBAC1 SLC25A15 ZDHHC24
AKT2 ERCC2 FOXE1 EIF5A FOXH1 SDR39U1 ATP2B4 WDR18 VASP RBM15B DAPK2 IMPG2 NRSN2 ABHD14A MILR1 NAGLU FADD HMGA2 MEGF9 DENND2B MACROD1 HNRNPL CREB3 ETV2 MRPL4
SURF1 ARPC4 ATF7 DDX41 CAMKMT UBA6 OXSR1 RAB5C SZRD1 ERI3 SLC25A10 UBTF NME4 GPI WDR55 CCL19 GCDH KRT16 HARS1 PIP4K2B ILK STX8 PTCD2 THRAP3 DIRAS3
GSTM2 CAPN1 ARF3 CCDC28B ARMCX4 CHD1L GAMT NDUFS8 AQP1 PPP2R1A PSMC4 CHRNB1 CYBA LASP1 ERAL1 CYP2A13 AP1S1 ACP6 SNRNP25 FXN KYAT1 NTRK2 FMO5 DNASE1L1 MLST8
ACSM5 STEAP3 RPH3AL ATRAID PCBP2 SHFL LTBP2 CDK16 ZDHHC3 RPS6KA4 YIF1A MYF5 NACC2 SRPRB THOC6 SDC2 ZFPL1 CYP26A1 ANKFY1 HLA-DMB EHD2 RBM14 ANKRD49 FOXK2 CYP4F12
ILRUN PSMB6 MEA1 PPP1R14B HSD17B8 ARFIP2 KRTAP5-9 GSTM5 CHI3L2 KLF12 FTSJ1 ARAP1 ZNF155 DHRS3 RBBP9 PFN1 GALNT10 MRPS34 PFDN5 PDK2 CD96 OLFM1 GPX3 RPL27A DAD1
SARS2 TBC1D22B RND2 TPCN1 FCGBP DBN1 SIRT5 NCLN PRORP RNF220 MCC SLC12A3 SSBP3

Decreased expression (222):
TMEM50A, TBPL1, GDF15, USP1, OSBPL2, SMC4, KLF10, IQCB1, CD46, PHTF2, C5orf22, DDX10, RAP1B, FNBP1L, ZFYVE16, UPF3B, FAM111A, DUSP11, SNRK, TUT7, HECA, ZBTB11, SPATA2, STX16, RNF6,
BAZ1A, CDK17, TMEM87A, THAP9-AS1, NBL1, CENPU, ALDH1A2, SLBP, ADGRG6, SPAG1, BCL10, OSBPL8, ZNF451, CD200, NDUFA5, RNF114, PTGS2, N4BP2L2, PLCB1, NOL8, TCF12, RLN1, TTC17, CTSL, DYNC1LI1,
HYAL4, VAMP7, NAMPT, HDAC2, IRF2, SNW1, DDIT4, EIF2S2, TMED5, SNAP23, HBBP1, AKAP11, ITGB1, ERGIC2, RNF13, EGR2, COBL, JADE3, PIK3C2A, ACAP2, FBXL5, NPAT, PHLDA2, SECISBP2L, YTHDF2,
TPM1, NEMP1, CFAP69, SEC24B, RMI1, NUP42, GTPBP2, EGR4, PDE10A, BACH1, ELF5, LSM8, ZNF143, MPHOSPH10, EGR3, QPCT, RLN2, MICU2, EP300, CORIN, STXBP3, MON2, CMAS, N4BP1, TMEM40,
TFAP2C, SEPTIN10, IRX4, THOC2, TOP2A, TAF2, TSPYL1, FOXJ3, FBXL7, HNRNPDL, VPS26A, RAB22A, CDR2, GCC2, PLAGL1, PDPK1, NAA16, DNAJC2, AFG2B, CCP110, MNS1, SP2, NSG1, TAOK3, TNKS2,
EXOC7, KRIT1, PRKD1, ENOPH1, ACYP1, FIP1L1, SLTM, DDIT3, CEP76, PATJ, TWF1, THAP10, NFE2, LTN1, UBE2A, SRPK2, QTRT2, CD55, MIA3, SUPT20H, STAM2, HNRNPR, TCHH, SKIC3, MED4,
MCM2, MPPED2, LRRC49, L2HGDH, SLC5A4, SPON2, PGRMC1, TMEM165, LAMP2, METTL9, CDS1, IRF4, EBNA1BP2, EIF1B, PPM1B, SEMA3A, CSRNP2, FRG1, GREB1, HOOK1, USP33, BMI1, SS18L1, YTHDF3, MTDH,
INHBA, NRBF2, SPINT1, ZNF654, CSGALNACT2, ARFIP1, SLC35D2, PER2, IL1R1, PELI1, TERF1, CALCB, FAT4, ENDOU, SPAST, REST, PARP16, TOGARAM1, SPCS3, TUFT1, CXCR2, OSTM1, PRELID3B, PHLDA1, ISOC1,
LACTB2, LEF1, STAG1, FNTA, RAPGEF2, TAF4, TACSTD2, MAP3K7, WBP11, DPEP3, RDH11, FGF13, ZC3H7A, RBBP6, MTIF2, MEIS2, KATNA1, SERINC5, STAM, PRKAR1A, PDLIM5, PDYN
